# CPC020 PC3 24H-pyrimethamine-10.0

Organism: Homo sapiens
Source: Enrichr library LINCS L1000 Chem Pert
Set type: genes differentially expressed after treatment with a drug or compound
Resource: https://clue.io/

Up-regulated or higher (17):
- ACO2 (aconitase 2)
- ANKMY1 (ankyrin repeat and MYND domain containing 1)
- CASP10 (caspase 10)
- CCND2 (cyclin D2)
- EDA (ectodysplasin A)
- FDFT1 (farnesyl-diphosphate farnesyltransferase 1)
- GRB10 (growth factor receptor bound protein 10)
- GRM4 (glutamate metabotropic receptor 4)
- HTR5A (5-hydroxytryptamine receptor 5A)
- NNT (nicotinamide nucleotide transhydrogenase)
- NOS3 (nitric oxide synthase 3)
- NPR2 (natriuretic peptide receptor 2)
- PSMG1 (proteasome assembly chaperone 1)
- RAC2 (Rac family small GTPase 2)
- SHC1 (SHC adaptor protein 1)
- TGM3 (transglutaminase 3)
- ZWINT (ZW10 interacting kinetochore protein)

Down-regulated or lower (20):
- RFC2 (replication factor C subunit 2)
- OXCT1 (3-oxoacid CoA-transferase 1)
- CD86 (CD86 molecule)
- GTF2A1 (general transcription factor IIA subunit 1)
- KXD1 (KxDL motif containing 1)
- SLC19A4P (solute carrier family 19 member 4, pseudogene)
- ZNF862 (zinc finger protein 862)
- STAT5B (signal transducer and activator of transcription 5B)
- TRIB1 (tribbles pseudokinase 1)
- COL5A1 (collagen type V alpha 1 chain)
- TIMM17B (translocase of inner mitochondrial membrane 17B)
- SINHCAF (SIN3-HDAC complex associated factor)
- CD320 (CD320 molecule)
- B4GALT7 (beta-1,4-galactosyltransferase 7)
- DSCC1 (DNA replication and sister chromatid cohesion 1)
- CNIH1 (cornichon family member 1)
- TMEM242 (transmembrane protein 242)
- EED (embryonic ectoderm development)
- DTNB (dystrobrevin beta)
- DAXX (death domain associated protein)
